Organism: Homo sapiens
Source: Harmonizome dataset LINCS L1000 CMAP CRISPR Knockout Consensus Signatures
Set type: gene perturbation
Association: gene-gene associations by differential expression of gene A following perturbation of gene B
Measurement: gene expression by L1000 assay

Increased expression (250):
TM9SF3, GAPDH, SERPINA1, BEX1, SORL1, MATN2, DLK1, PTCH1, PTPRN2, CDH1, TFF3, SFRP1, MSLN, GPM6B, C7, WNT5A, PTN, TMEM255A, HOXB6, GREB1, CLEC11A, SMS, SYNGR3, SLC2A3, SCNN1A,
TMT1A, PLLP, NR2F2, NTRK2, BMPR1A, HEY1, PUF60, GPR183, CEACAM5, ARL3, A2M, GAD1, STK17A, LGALS3, ID1, ANK2, BCAS1, PEG3, CCL5, CTSC, COLGALT2, HELLS, PLCE1, CYP4B1, TRPS1,
ARFGEF1, S100P, FCER1A, LGALS3BP, MUC5B, VLDLR, CH25H, GABRP, SYBU, TJP2, SQLE, NKG7, TMEM100, LYZ, THYN1, MAOB, LTBP1, ARID4A, ID4, DIRAS3, RBM34, SLC4A1, SEMA5A, HS3ST3A1, XYLT1,
SPOCK2, MAGED1, DCPS, ABCA3, CREB3L1, MS4A3, CYP1A1, EIF1AY, ZNF516, TOB1, LEF1, RET, RETREG3, BPIFA1, EEF1D, NCAPD3, TCN1, FOXF1, R3HDM2, FGFR1, CADM1, CACNA2D2, FAXDC2, EGR3, SIAH2,
PADI2, KRT15, GCLC, TNS1, FERMT1, FBXO11, AZIN1, WWOX, ALDH2, WFDC2, SALL1, FMO2, ACOX3, DEFB1, HOXB2, ASCL1, SYNM, SH3YL1, DAAM1, WNK1, PCYOX1L, PCGF2, PPM1H, PCOLCE2, PRKAR2B,
UCHL1, CSTA, GUCY2C, ADI1, ELAPOR1, MT2A, RASSF2, GSTA4, XK, BTG2, TNFSF13B, TMEM231, XBP1, NCALD, CCL21, NES, CD9, AKR1B10, SCG5, RGS1, PGD, SCGB2A1, SRPX, RDH11, CARMIL1,
GNAL, DHRS2, MYOF, MAN2B2, TLR5, TUBB2B, HSPA12A, RTN1, DMAC2L, MCL1, NID1, PER1, TACC2, SFTPA2, MGP, RNASET2, TCF21, GEM, SLC7A11, GSTP1, PPIB, CD74, ERLIN2, FXYD3, DNAJC6,
GRB14, HOXB7, TALDO1, SGPL1, HMGB2, CYP2B6, PDCD4, PDE4D, ARHGAP6, IKBKE, CHEK1, CDC123, HOXB5, GYPC, ANP32E, SOBP, ANXA9, LRIG1, SEMA4D, RAB25, PAK3, PTDSS1, DMD, MAGEA12, UBB,
ALDH3A1, NAV2, PID1, HSPA4L, SCGB1A1, TOMM20, CDC14B, DRC9, PTPRZ1, RBBP7, SUSD4, SLC22A4, NR2F1, RPS4Y1, SLC2A1, ARHGAP19, TRIM8, SPRR3, MOXD1, DCLRE1C, CCR7, S100A11, DZIP1, PCCA, NUCKS1,
METTL9, ALDH5A1, SLC35D2, FLT3, SERINC3, TRPV2, PKP4, MT1X, RRM2, RAB13, PNMA1, TSPAN3, SMC2, AGR2, FRY, ELANE, FOSB, EIF3F, OXTR, STK10, NEBL, PGR, TGFBR3, SLC24A3, ARG2

Decreased expression (249):
DNMT3A, CASP10, MAP7, H1-2, COMP, LOX, FST, COL10A1, ACKR3, TIMP3, CLEC2B, PMP22, DAPK1, TMEM158, IFI6, CXCL14, KRT17, CNN3, MRPS16, SLC38A1, ARHGAP29, CDA, CP, PLA2G2A, ADM,
CEL, MAFB, TNNT1, PON3, GUSBP3, RSAD2, CXCL11, XAF1, DNAJA3, ZDHHC6, ZNF395, MFAP5, TMSB15A, CTSK, NUAK1, INHBB, POSTN, CCNG2, CALD1, NNMT, CITED2, GBP1, SLC6A8, LRRC15, CPE,
MARCKS, MYO1B, H2AC8, TMEM126B, IFI44, MFAP2, ANKRD36, FASN, SNAI2, FABP4, GUCY1A1, MS4A4A, PLAU, NRCAM, KRT7, H2BC5, AEBP1, LIMCH1, PLK2, ABCG1, TGFBI, TSPAN4, F2RL1, GNA11, TNFAIP2,
SCGB1D2, PCK1, NFKBIE, ITGA6, FBN1, CILP, CAV1, VPS37B, GJA1, CASP2, GLS, SULF1, S100A9, SREBF1, CXCL10, OAS3, TPD52, TPM4, FPR3, PDP1, MZB1, ASPN, ISG15, DAB2, CCN5,
SPINK2, KLK5, ST6GALNAC5, TPD52L1, XIC, MTUS1, WASL, STC1, S100A8, RNASE1, CXCL9, ERG, ARHGEF18, AP1S1, GREM1, EFNA1, GIMAP6, CCL8, EPYC, SIGLEC1, MEST, FAM30A, RAMP1, PRKACB, RTN2,
H1-3, TAGLN, FNDC3B, CD1E, P4HA1, IRF7, IFRD2, MALL, MICAL2, OSBPL10, REG1A, TCF4, IFIT1, SH3TC1, ANGPTL2, HPGDS, VSIG4, MMP11, MXRA5, GGT1, CKM, SLC39A14, GADD45A, ANTXR1, LGALS2,
INHBA, PDLIM1, CEACAM1, GSDMB, STX3, HLA-DMB, MCOLN1, PLEKHM1, CD209, CD40, TNFSF4, BSG, HEBP2, C1QTNF3, IFIT3, THBS1, SLC2A5, SLCO4A1, SERPING1, C1QB, CCDC86, GCNT3, COL5A1, MMP3, MSR1,
SRSF10, SORD, GNAO1, SSR3, GPR88, CXADR, PERP, AKR1B1, REX1BD, C4BPB, TCIM, MN1, ARMCX3, ELN, MAN2A1, RIGI, SLN, THY1, SDC1, VTCN1, PDE2A, TPSAB1, TBC1D9, LOXL2, ASS1,
C1QA, HOXD1, IFI44L, UBE2M, PLXNC1, REXO2, ARPP19, GRWD1, CCR1, NOTCH1, ZIC1, SEMA3C, AQP3, PLA2G4A, SNRNP70, CDCP1, MDM4, OAS2, SLC25A1, CAVIN1, LDHA, TMEM70, SAMD4A, PKM, PTMS,
IFITM1, IKZF1, KDELR1, TOPORS, ACTA1, ARNT2, TGFB1, CCL11, TSC22D2, UBE2J1, HILPDA, KLC2, MAP3K11, MED13, C2, REG3A, SOD2, GARS1, ORC1, HPCAL1, SIKE1, PLTP, MDFIC, USP32P2

Gene list: SPINK1
serine peptidase inhibitor, Kazal type 1. The protein encoded by this gene is a trypsin inhibitor, which is secreted from pancreatic acinar cells into pancreatic juice. It is thought to function in the prevention of trypsin-catalyzed premature activation of zymogens within the pancreas and the pancreatic duct. Mutations in this gene are associated with hereditary pancreatitis and tropical calcific pancreatitis. [provided by RefSeq, Oct 2008] (NCBI Entrez Gene Database, 6690)
Link: https://ncbi.nlm.nih.gov/gene/6690
